Organism: Homo sapiens
Source: Enrichr library RNAseq Automatic GEO Signatures Human
Set type: genes differentially expressed between conditions of a GEO RNA-seq study

Up-regulated or higher (250):
ABCA5, AC009014.3, ADGRG1, AHDC1, AL513122.1, ANKFN1, ANKRD6, AP000769.1, ARHGAP10, ARHGAP19-SLIT1, ARHGAP24, ARRDC4, ARX, ASXL3, ATOSB, ATP6V0D2, ATP6V1B1, B3GNT8, BAHCC1, BAIAP2, BAIAP3, BBS5, BMP7, BMPR1B, C1orf53,
C1orf54, C6orf118, CADPS, CAMK2A, CAPN5, CBARP, CCN1, CCN2, CD47, CDKN1C, CEBPD, CELF6, CELSR1, CFAP44, CFAP47, CFAP70, CFC1, CHL1, CHRD, CHRNA3, CILP, CITED2, CLCN2, CLEC18B, COL13A1,
COL21A1, COL22A1, COL6A1, COLEC12, COXFA4L2, CRABP1, CRABP2, CRB2, CRIP1, CRISPLD1, CRTAC1, CTBP2P8, CTNNA3, CXCR4, DACH1, DCC, DCLK2, DDC, DLK1, DMRTA2, DNAH12, DNAH7, DNAI7, DNAJB2, DOCK6,
DPF1, DUSP1, DUSP15, EFEMP1, EFNA5, EFNB1, ELAVL4, EMD, EN1, FAM107A, FAM153A, FAM167A, FAM222A, FER1L4, FERD3L, FGF8, FGFR3, FLNC, FLRT3, FNDC5, FOS, FOXA1, FOXA2, FOXB1, FOXP2,
FOXS1, FREM1, FRMD3, GADD45B, GALNT15, GARIN5B, GASK1B, GLUD2, GPRC5C, GRIA1, GUK1, HBEGF, HECW2, HEPN1, HES1, HES4, HES5, HES7, HMGCLL1, HYDIN, IER5L, IGFBP1, IMPDH1, INSRR, IQUB,
KCNK10, KLHDC8B, LEF1, LIX1, LMX1A, LRP2, LRRC73, LRRK2, MAP1A, MAP6, MARCO, MBNL2, MEIS2, MEST, MFNG, MMP2, MN1, MOK, MRC2, MST1, MSX1, MTSS2, NAALAD2, NBPF8, NCALD,
NCAN, NEBL, NEDD9, NGFR, NKD1, NKX2-1, NKX6-1, NLRP1, NNAT, NOG, NR2F2, NR4A3, NTRK1, ODC1, OTX1, OTX2, PAX6, PDGFC, PDZRN3, PGM5, PKNOX2, PLCD1, PLCD4, PLCXD3, PLPP4,
PNCK, PPME1, PRSS23, RAI1, RASD1, RFTN1, RFX4, RGL1, RHBDF1, RIPOR1, RSPO2, RTN4RL1, S1PR2, SCD5, SDC2, SDK2, SEMA3E, SFTA3, SHD, SHH, SLC16A14, SLC16A3, SLC27A3, SLC30A2, SLC38A3,
SLC44A2, SLC6A8, SLIT1, SLIT2, SMCO3, SORCS2, SPAG4, SPOCK2, SPON1, SRARP, SRGAP3, STK32A, STOML3, STOX1, STRA6, SULF2, SULT1C2, SYT4, SYTL3, TAGLN3, TCIM, TDH, THBS3, TIMP3, TMEM132C,
TMEM132E, TMEM63C, TNFRSF19, TNRC18, TPBG, TPPP, TRPM4, TSPAN7, TTC6, TTYH2, TXLNB, TXNIP, VASN, VIM, VSTM2A, WIF1, WLS, WNT3, ZBBX, ZDHHC11B, ZNF25, ZNF433, ZNF467, ZNF503, ZNF703

Down-regulated or lower (250):
ABCG4, ABHD12B, AC007326.1, ACTN3, ADD2, ADGRG2, ADGRG5, ANK1, ANKRD34B, ANXA3, AP1M2, APELA, APOBEC3B, APOBEC3D, ARHGAP8, ARHGEF35, ATP2A3, ATXN3, BCL11A, BCL6B, BRINP1, BSPRY, C13orf42, C1orf116, C1orf210,
C2orf78, C3, C3orf52, C5AR1, C6orf132, CA8, CABLES1, CACNG5, CAPN13, CARD11, CBR3, CCDC63, CCL26, CD48, CDC50B, CDCP1, CDH3, CDHR1, CHGA, CHRNA9, CHST4, CLDN10, CLDN6, CLDN7, CNMD,
CPT1A, CRIPTO, CRIPTO3, CRYBG1, CTD-2311M21.2, CUZD1, CYB5A, CYP2A13, CYP2S1, DENND1C, DPEP3, DPP4, DPPA4, ECEL1P1, EIF4E1B, EMX1, ENPP1, ENTPD2, EPHA1, ERBB3, ESRP1, ESRP2, ETV4, EXPH5, FAM220CP,
FAR2, FBLIM1, FGF19, FGFBP3, FLT1, FOXD3, FXYD5, GABRP, GAL, GALNT3, GDF3, GFPT2, GNA14, GPR176, GRB7, GREP1, GRPR, GSTT2B, GXYLT1P3, HCG4, HCN4, HHLA1, HLA-DPA3, HLA-DPB2, HMX2,
HPN, HSPA12B, HTR7, IDO1, IFI30, IFIH1, IFIT2, IGSF1, ITPR3, ITPRIPL1, KCNK1, KCNK5, KCNS1, KDF1, KIAA0040, KLK1, KLK8, KLKB1, L1TD1, LAD1, LAMC3, LARGE2, LARP7, LCK, LLGL2,
LRAT, LRRK1, LY75-CD302, LZTS1, M1AP, MAGEA4, MAGEB17, MAL2, MAP7, MAT1A, MEDAG, MEGF10, MEIOB, MFGE8, MME, MMP24, MMP25, MOCOS, MPP1, MTARC2, MUC3A, MYOZ3, NANOG, NANOGP8, NFE2L3,
NIBAN1, NMNAT2, NPR1, NRROS, NTF4, OVOL2, PADI3, PAH, PALM3, PARP14, PCSK9, PEX5L, PHC1, PLA2G2A, PLAAT5, PLEKHG6, PMAIP1, POU2F2, POU5F1, PPM1J, PRDM14, PRKCH, PRKCQ, PROKR2, PRR15L,
PRSS8, PSMB8, PVALB, RAB17, RAB25, RARG, RARRES2, RASAL1, RASGRP2, RBM46, RET, RHBDL3, RP11-240B13.2, RP11-277E18.2, RP11-284L19.1, RP11-640N20.6, RP11-903H12.5, RP5-1155K23.4, RP5-862P8.2, RPL39L, RTP1, RUFY4, S100A4, SCGB3A2, SEMG1,
SEPHS1, SERPINB9, SHFL, SHISA3, SLC15A3, SLC16A12, SLC38A4, SLC44A3-AS1, SLITRK3, SMPDL3B, SNTG2, SPMIP5, SRP9P1, SSTR1, ST14, STEAP1B, STEAP3, SYNE4, TAP2, TCL1B, TES, TESMIN, THRB, THY1, TLR5,
TMBIM1, TMEM132D, TMEM26, TNFRSF8, TNFSF11, TRBC2, TRIML2, TRNP1, TTC9, UGP2, UGT3A1, ULK4P1, UNC93A, USP43, USP44, VASH2, VEPH1, VN1R51P, VRTN, WSCD1, XG, YBX2, ZFP42, ZNF488, ZSCAN10

Gene set: Biphasic Derivation Midbrain Dopamine GSE162883 1
Study: GSE162883
